# gammaherpesvirus 68 (MHV-68)_mouse_liver_GDS4775_microbe:109

Organism: Mus musculus
Source: Enrichr library Microbe Perturbations from GEO
Set type: genes differentially expressed after infection
Resource: http://www.ncbi.nlm.nih.gov/geo/

Up-regulated or higher (432):
Shisa5, Iglc3, Serpina3g, Casp4, Slfnlnc, Nrep, P2ry13, Adamdec1, Arhgdib, Il15, Parp10, Csf2rb2, H2-Eb1, Tap2, Cd274, Vim, Ptpn22, Cd83, LOC665506, Epsti1, Cd5l, Plaat3, Ppp1r3g, Gvin5, Ptgs1,
Igsf6, Gzma, Ms4a6c, Ttc23, Cd163, Tlr13, BC035044, Slc16a7, Lcp2, LOC381765, A130071D04Rik, Rgs1, Ms4a6b, Cyp2a5, Mafb, Oas1a, Isg15, Lpxn, Cwf19l2, Prex1, Ear2, Fgd2, Pcsk4, Ifit1, Plscr2,
Pilra, Per3, H2-Q6, Coro1a, Cmtm3, Casp12, Slc25a4, Procr, Tmsb4x, Gm3373, Hectd2os, Slc11a1, Tmem26, Gbp2, Themis2, Jchain, Ly75, Plek, Ctcflos, Ddx60, AI504432, Ciart, Stk26, Csprs, H2-DMa,
Slamf8, Cd53, A930033H14Rik, Dact1, Aif1, Itgb2, Ngp, Ifi44, Ifi47, Fcgr4, Clec4f, Tcra, Pld4, Alas1, Igfbp3, Cpap, Klrk1, Akr1b1, Cyp2g1, Tlr2, Myo1g, Jdp2, Ly6a, Cd3d, Cytip,
Evi2a, Mlkl, Bank1, Ms4a4d, Lgmn, Was, Tnfsf10, Adgb, Ly6e, Serpinb9, Ms4a4b, Cd180, Fcgr1, Usp18, F3, Spi1, Ifi211, Adcy7, Fgl2, Lpcat2, Gm17586, S100a9, Marco, 2010109K09Rik, Sh3bgrl3,
Ctla2b, Rasgef1b, Cirbp, Rnf19b, Cnmd, Parp14, S100a8, Rac2, Ms4a4c, Cyba, Slc7a2, Cd68, Fnip2, Trpv2, Ciita, Btla, Usp2, Per1, Snx10, Rasa3, Fcer1g, Basp1, Fermt3, Clec2h, Dock10,
Limd2, A130001G05Rik, Fxyd5, Hmox1, H2-T23, H2-Aa, Cish, Iigp1b, Vcam1, AI467606, Ly86, Cd8b1, Stat1, Msn, Clec4n, Hexb, H2-DMb1, Cpt1a, Psmb8, Ccl5, Tgtp1, Abcg8, Dse, AU015263, S100a6,
Trim24, Ccl19, Gltp, AF251705, Rnase6, Pira1, Rtp4, Abcb1a, Plk3, Ms4a6d, Rgs19, Btk, H2-Q2, Filip1l, Cd79b, Gzmk, Casp1, Adgre1, Hcls1, Gbp10, Timd4, Fpr1, Pfkfb3, Cd300lf, Gpsm3,
Irgm1, Mt2, Lcn2, Fam76a, Xdh, Gbp7, Rgs2, Saa3, Rgs16, Fpr2, Mertk, Selplg, Cd48, Cd3g, Irf1, 5830411K21RIK, Trim30a, C79607, Ly6c1, Ctsc, Wee1, Gzmb, Sash3, LOC74457, Efhd2,
Klra2, Cd86, Ubd, Fam111a, Dram1, Hck, 6330407A03Rik, Clec4a3, Cd74, Irf8, Slfn2, C80998, Zeb2, Igtp, Esm1, Nkg7, Cxcr6, Il18, E230008J23Rik, Nrros, Tnfaip8l2, Gpr65, Ms4a1, Gbp8, B3galnt1,
Lpin1, Oasl2, Tifa, Nr3c2, Pirb, Cd72, Kcna2, Lgals3, Ngef, Gpcpd1, Spic, Ptprc, Adgre4, Icam1, Itgax, Gbp2b, Casp7, C1qa, Noct, Tbx2, Igkv6-23, Upp2, Parp11, Gm8221, Ear12,
Ifi209, Tut4, AI661384, Samhd1, Gngt2, Iigp1, Cfp, Cybb, Parp12, Mndal, Ifi204, Hacd4, Cyp7a1, Plac8, Irgm2, Tk1, Eif4e3, Gbp3, E030016H06Rik, Trim30d, Oxct1, AU020206, N4bp2l1, Il2rg, Dock11,
Uba7, Gm9706, Coq10b, Csf1r, Ifit2, Maff, Klrd1, Mfsd2a, Clec1b, Atp1b3, Il18bp, Cxcl10, Sds, Tm6sf1, Pla2g7, Ear3, Gbp6, Ifit3, Rdh9, Lyz1, Psmb10, LOC100038947, Per2, Ankrd12, Igkv8-30,
Kcnj10, Il15ra, Mpeg1, Slc15a3, Tspan4, Herc6, H2-Ab1, Fyb1, AIM1, Dbp, BC023105, Fcgr3, H2-Q7, Ppbp, Grem2, Cxcl9, Calhm6, Cd84, Twf2, 4833417J20Rik, Marchf1, Gmnn, Slc16a12, AI607873, Ltb,
Lair1, LOC433053, Wipf1, Lrp4, Bst2, Sirpa, F8, Cyp3a41b, Rhbg, Tyrobp, C1qb, Itga4, Ifit1bl1, Tmem86a, Lilrb4a, Clca1, Slc44a2, Cd52, 6030422H21Rik, AB124611, Evl, Serpinb6b, Nbdy, Rnf145, Mup4,
Naip2, H2-M3, Hk3, Ncapg2, Gfra2, Gadd45a, Pilrb1, Meiob, Il18r1, Abcg5, S100a4, Lonrf1, Vsig4, Zbp1, Nlrc5, Treml4, Sult5a1, C1qc, Lst1, Cd44, Ropn1l, Tlr1, Ctss, Trav9d-3, Psmb9,
Aida, Acot3, 4931408D14Rik, Stk17b, LOC102639841, Itgal, Evi2b, Grk3, Iglv1, Lyz2, Cd300lb, Thy1, Ctla2a, Clec4a2, Lyve1, Clec7a, Nampt, Laptm5, Gvin1, Irf7, Txndc16, Fgr, Pira2, Ube2l6, Apol9b,
Iglc2, Plgrkt, Nckap1l, Tasl2, Pla2g4a, AW112010, Mki67

Down-regulated or lower (168):
Prorp, Tcim, 1810019D21Rik, 2310035P21Rik, 5730411F24Rik, A1cf, Acat3, Acnat2, Agpat2, Apoa4, Aqp8, Arhgef19, Arsg, Asap2, Asns, Avpr1a, BC021614, BC029214, Blcap, Bmal1, C76533, Caprin1, Ca14, Ccdc25, Cd207,
Cda, Cdpf1, Celsr1, Ces1e, Ces4a, Chka, Cldn1, Clock, Clpx, Nat8f5, Coq8a, Cpn1, Creld2, Crip2, Cry1, Cyp26b1, Cyp2c38, Cyp4a14, D3Ertd711e, Dapk1, Dapk2, Dennd2b, Desi2, Dmbt1, Dnajb11,
Dtx4, Dusp23, Egr1, Elovl3, Epha2, Eps8l2, Ethe1, Fam89a, Fpgs, G0s2, G6pc1, Gale, Gclc, Gdf15, Gldc, Glt28d2, Gm17753, Gm19696, Gm2788, Gm7536, Gmppb, Gnat2, Grk5, H3c14, H3c15,
Hs3st6, Hsf2, Hspb1, Hyou1, Insc, Insig2, Irf2bp2, Klk1b4, Lad1, Leap2, Lgalsl, Lnx2, LOC100135765, LOC100504128, Lonrf3, Lrfn3, Lrp5, Manf, Mettl1, Mical2, Mogs, Mpzl1, Mrap, Msrb2, Mvd,
Myl9, Nabp2, Ndrg1, Nek6, Net1, Nfil3, Nme6, Notum, Npas2, Nr0b2, Obp2a, Ormdl3, Paqr9, Pcdh1, Pde9a, Pdia4, Pdk4, Phpt1, Pkhd1, Plin5, Pnkd, Polr3g, Ppil1, Ppp1r1b, Ppp1r3b,
Ppp1r3c, Prom1, Psph, Pxmp4, Rbpms, Rhou, Rnf125, Rtn4rl1, Rtp3, S100a10, Sco2, Sdf2l1, Sdr9c7, Selenoi, Serpina11, Serpine2, Shld2, Slc13a2, Slc22a7, Slc30a10, Slc34a2, Slc35c1, Slc45a3, Smagp, Sowahb,
Spsb4, Sstr2, Syvn1, Tagln, Tars1, Tjp3, Tmem37, Tsen15, Tssc4, Tubb2a, Twnk, Ube2u, Wfdc2, Xlr3b, Xlr4c, Ypel2, Zc3h12d, Zfp692

Study: GDS4775
